Organism: Homo sapiens
Source: Enrichr library LINCS L1000 Chem Pert
Set type: genes differentially expressed after treatment with a drug or compound
Resource: https://clue.io/

Up-regulated or higher (86):
- NAXD (NAD(P)HX dehydratase)
- CHAC1 (ChaC glutathione specific gamma-glutamylcyclotransferase 1)
- SMC1A (structural maintenance of chromosomes 1A)
- ZPBP (zona pellucida binding protein)
- MARS1 (methionyl-tRNA synthetase 1)
- TAX1BP1 (Tax1 binding protein 1)
- CLPX (caseinolytic mitochondrial matrix peptidase chaperone subunit X)
- NR4A3 (nuclear receptor subfamily 4 group A member 3)
- CA12 (carbonic anhydrase 12)
- LOX (lysyl oxidase)
- CHRDL1 (chordin like 1)
- ZNHIT1 (zinc finger HIT-type containing 1)
- RPL39L (ribosomal protein L39 like)
- ARHGAP28 (Rho GTPase activating protein 28)
- CEP104 (centrosomal protein 104)
- ZNHIT6 (zinc finger HIT-type containing 6)
- KCNQ1 (potassium voltage-gated channel subfamily Q member 1)
- CLCN7 (Cl-/H+ antiporter 7)
- CHMP2B (charged multivesicular body protein 2B)
- DLGAP4 (DLG associated protein 4)
- CRK (CRK proto-oncogene, adaptor protein)
- CYP2E1 (cytochrome P450 family 2 subfamily E member 1)
- ABCE1 (ATP binding cassette subfamily E member 1)
- CACYBP (calcyclin binding protein)
- CDK2 (cyclin dependent kinase 2)
- ELP4 (elongator acetyltransferase complex subunit 4)
- MSH6 (mutS homolog 6)
- POLR1HASP (POLR1H antisense, pseudogene)
- ACSF2 (acyl-CoA synthetase family member 2)
- LOC440434
- HUS1 (HUS1 checkpoint clamp component)
- ZZEF1 (zinc finger ZZ-type and EF-hand domain containing 1)
- ZP2 (zona pellucida glycoprotein 2)
- PNLIPRP2 (pancreatic lipase related protein 2 (gene/pseudogene))
- CLEC1B (C-type lectin domain family 1 member B)
- NOTCH1 (notch receptor 1)
- MEAK7 (MTOR associated protein MEAK7)
- RPL18 (ribosomal protein L18)
- OR10J1 (olfactory receptor family 10 subfamily J member 1)
- CLASP2 (cytoplasmic linker associated protein 2)
- ZNF783 (zinc finger protein 783)
- HAVCR1 (hepatitis A virus cellular receptor 1)
- AGL (amylo-alpha-1,6-glucosidase and 4-alpha-glucanotransferase)
- ACOX1 (acyl-CoA oxidase 1)
- DYRK2 (dual specificity tyrosine phosphorylation regulated kinase 2)
- EP400 (E1A binding protein p400)
- ADCY9 (adenylate cyclase 9)
- ALDOA (aldolase, fructose-bisphosphate A)
- APOOL (apolipoprotein O like)
- ABL1 (ABL proto-oncogene 1, non-receptor tyrosine kinase)
- DSG2 (desmoglein 2)
- IGHM (immunoglobulin heavy constant mu)
- DIPK2B (divergent protein kinase domain 2B)
- ATXN2L (ataxin 2 like)
- ZNF329 (zinc finger protein 329)
- ZNF93 (zinc finger protein 93)
- DECR2 (2,4-dienoyl-CoA reductase 2)
- GMNN (geminin DNA replication inhibitor)
- FRS2 (fibroblast growth factor receptor substrate 2)
- DNAJC9 (DnaJ heat shock protein family (Hsp40) member C9)
- WSB1 (WD repeat and SOCS box containing 1)
- CRISP3 (cysteine rich secretory protein 3)
- PTK2B (protein tyrosine kinase 2 beta)
- ITGB1BP1 (integrin subunit beta 1 binding protein 1)
- STK39 (serine/threonine kinase 39)
- CBFA2T2 (CBFA2/RUNX1 partner transcriptional co-repressor 2)
- APOE (apolipoprotein E)
- DGCR6L (DiGeorge syndrome critical region gene 6 like)
- FOXM1 (forkhead box M1)
- ALDH9A1 (aldehyde dehydrogenase 9 family member A1)
- HTR5A (5-hydroxytryptamine receptor 5A)
- ZNRF4 (zinc and ring finger 4)
- ZNF84 (zinc finger protein 84)
- BRD3OS (BRD3 opposite strand)
- CFAP45 (cilia and flagella associated protein 45)
- EPS8 (EGFR pathway substrate 8, signaling adaptor)
- GPR12 (G protein-coupled receptor 12)
- ZNHIT2 (zinc finger HIT-type containing 2)
- BATF (basic leucine zipper ATF-like transcription factor)
- PTPRF (protein tyrosine phosphatase receptor type F)
- DPT (dermatopontin)
- DNASE1L2 (deoxyribonuclease 1 like 2)
- ALDH1L1 (aldehyde dehydrogenase 1 family member L1)
- GNB5 (G protein subunit beta 5)
- ZNF839 (zinc finger protein 839)
- ZRSR2 (zinc finger CCCH-type, RNA binding motif and serine/arginine rich 2)

Down-regulated or lower (20):
- AP3D1 (adaptor related protein complex 3 subunit delta 1)
- APEH (acylaminoacyl-peptide hydrolase)
- APOA1 (apolipoprotein A1)
- AQP1 (aquaporin 1 (Colton blood group))
- ARID5B (AT-rich interaction domain 5B)
- BABAM2 (BRISC and BRCA1 A complex member 2)
- BICC1 (BicC family RNA binding protein 1)
- CHD7 (chromodomain helicase DNA binding protein 7)
- CLDN7 (claudin 7)
- DEPDC1 (DEP domain containing 1)
- DRAM1 (DNA damage regulated autophagy modulator 1)
- EIF2S2 (eukaryotic translation initiation factor 2 subunit beta)
- ELSPBP1 (epididymal sperm binding protein 1)
- GINS3 (GINS complex subunit 3)
- GORASP2 (golgi reassembly stacking protein 2)
- NTRK2 (neurotrophic receptor tyrosine kinase 2)
- REX1BD (required for excision 1-B domain containing)
- RPP38 (ribonuclease P/MRP subunit p38)
- XBP1 (X-box binding protein 1)
- ZNF862 (zinc finger protein 862)

Set: CPC002 HA1E 24H-maprotiline hydrochloride-10.0
